Gene set: CPC006 PC3 24H-BRD-K45399554-10.0
Species: Homo sapiens
Database: Enrichr library LINCS L1000 Chem Pert
Set type: genes differentially expressed after treatment with a drug or compound
Resource: https://clue.io/

Up-regulated or higher (42):
CLPX, CDH3, ARID4B, ADH5, ARHGAP33, ZNF148, CLN5, MVB12B, GHR, ABL1, HIC2, GMNN, DNAJC9, CACYBP, CCND1, GCLC, SNCA, NOTCH1, GRID2, DENR, KRT19P2, DNMT3L, DBP, EP400, GALNT10,
FBXO11, ASRGL1, FUT1, IGF1R, SLC27A3, ABCC3, LOXL1, SMC1A, AK2, QKI, CFAP45, DLGAP4, NOLC1, CCL17, COL1A1, NAXD, CCDC144A

Down-regulated or lower (6):
ABCA5 ABCA6 NPM1 AP2S1 CPEB1 NPRL3
